# PAK3 knockdown 96h HCC515

Organism: Homo sapiens
Source: Enrichr library L1000 Kinase and GPCR Perturbations
Set type: genes differentially expressed after knockdown, knockout, mutation or overexpression of the named gene
Resource: https://clue.io/

Up-regulated or higher (300):
CSH2 MGC2752 NR5A1 ASTN1 AKT2 YIPF1 TRDN TUG1 GPR4 APC2 HELLS CITED1 CLBA1 HPS6 MBOAT7 PLPPR2 LAMP1 MB CCNP FIBP STK25 ATP2A2 MAEA HES2 GRIN2B
MACO1 RAPSN PRKRA RPL21 RAPGEFL1 SLC25A17 PAX3 ATF5 WDR13 HIGD1B NUDCD3 CEP164 GDPD5 RGS11 DNAH17 HOXB8 SLC12A1 AAMP AQR APC CNNM1 RPGRIP1 FSHB DGKQ FAM193A
TNNI1 GPR39 C10orf95 XKR8 UIMC1 PCDHGA3 TMEM183A DUSP26 ACSM1 RPL30 POLL GNAZ KCNH2 TOMM40 RECQL4 VPS39 FSCN2 NXPE4 RGS6 SLC2A9 BLCAP ZSCAN16 ERC2 MARCHF5 AP2S1
PCDHGA8 KLF15 SNX29 KCNC2 PLA2G10 DES GPRIN2 EPM2A SLC26A3 CAPZB CYP3A4 ESRP2 MYH7 ZFR2 ADAM15 ZNHIT2 MMRN2 PARD6B KIAA1661 KXD1 MCM3AP ZC3H7B PAWR DUS2 DYSF
NXF3 RGS14 AGXT ARID1A LILRA5 SRPK3 CLN6 LAT2 MEX3D NAA10 NCOA2 JAK3 RHOC RGP1 DESI2 LRRC3 SREK1 ILKAP STXBP2 PPP6R3 TUBB6 FN3K CYLD CIITA COPB2
ASIC2 RBMS2 MRPL46 AFF4 TNRC6B CDH7 ARL3 CYP2B6 CBX8 APOL5 ZNF467 DAAM1 EEF1A1 ADAP1 LIPC CHRNA6 DESI1 TNNI3K GJA8 PRSS8 NFRKB LRRTM4 UBQLN4 NR2F6 HEPH
ADGRV1 ETV3 TIAM2 FSHR PTENP1 PPARA MYT1 ZNF221 LIMS2 GPR173 TNNC2 INTS11 AFAP1 PTCD2 CACNB4 MPDZ LPA GREB1 ALK SLC38A12 GABRA5 CACNB2 GLP2R ACTN2 RPL23A
TPH1 BCAT2 GNB5 TGFB3 BNIP1 TPM2 RAB30 GPC1 TBC1D30 ACTB ATAD2B RNF44 TRIT1 LARGE1 FRK GCK ELAC2 FLRT1 SLC5A4 MYH2 LAMC3 MASP2 ZNF8 CTBP2 NDST1
TAOK3 MAPK9 ZSCAN2 MAMLD1 OR10C1 MYOT SLC18A3 FRY RBFA ZNF629 ANGPT4 C1orf216 PCSK6 GPR6 SIGLEC6 HCG4 SLC9A3 PLA2G2E TEC ABL1 PSME2 FKBP4 IL12RB1 WNT1 MED9
KIAA0087 ACSBG1 SH3BP1 PPP2R2B SYT5 KLHL35 LBX1 XPNPEP3 PTEN MIA2 LRRC23 NTRK3 PDPR POMC TSGA10 ART1 LY6G6E SEMA4G EPB41L5 FASTKD4 PLPPR1 LRRC42 FOXD3 SARDH DRC11
MLL4 SLC10A3 ATG10 CD101 KANK3 LINC00474 ZNF507 PRKAB2 PYGM ASCL3 ENTREP3 AXIN1 KLRC4 E2F6 FASTKD2 SRF SHH ABHD6 IFNA21 POP1 PRKCG DPY19L1P1 SPIDR P3H1 SLCO2A1
NEUROD4 EGLN2 ACTA1 IL13 TSPO2 PPP1R12B SLC12A4 NHP2 DNAH9 XCR1 CIB2 HSPB1 MMP17 HHIPL2 FLJ20712 NKX2-5 MARK2 GRM6 ATXN7L1 PNPLA3 PACSIN3 ADGRB1 PKN2 MYL3 PRPS1

Down-regulated or lower (300):
CD58, MAP2K5, RRM2, GTPBP3, TCP11, PYGO1, TIA1, MRPL40, TSPO, RPS21, TPTE, MBIP, VPREB1, SH3GL2, PEX6, CREBL2, ADI1, MYCBP2, HLA-DMA, SF3B2, IPPK, POLDIP2, EIF2B3, NAPG, GIPR,
PATZ1, SMG6, NGF, TNFAIP1, KLHL22, PPFIBP1, HPF1, CHRD, KIF21B, UBE2C, SOCS1, CLIP4, MAGED2, RERGL, NAV3, ABCD4, FARS2, PIM2, ATXN3, RRAD, TAF7, MGAT5, DAP3, ALDH6A1, KDM1A,
RPL7A, ZNF44, RPS4X, PSEN2, PRAF2, PIN1P1, TCP1, DLD, SUMO2, HLA-F-AS1, STN1, ITK, PWP1, ESF1, YME1L1, PLAT, RPS6KA4, NEU2, CCNO, QRICH1, NARS2, FBLN2, CLTC, MBNL3, RPL31,
NFYA, DICER1, DNAJB1, RGS10, DCAF1, CCDC25, GSDME, RAB38, ANTXR1, COL4A4, ZNF276, ITGA10, TBC1D2B, EPHA1, RSRC2, IMPA1, BCL9, SBF1, RBBP8, C2CD5, ZDHHC6, CSDC2, GPR45, HPS4, GHITM,
PGS1, PPID, ZNF764, HUNK, DLX6, RPLP0, ST8SIA5, SHC3, PTPRCAP, CHCHD3, WASF2, GATA3, OSBPL9, HGC6.3, CMKLR2, OR7E19P, AOC2, DNAJC8, SMAD4, NDFIP1, DNMT3A, IK, GOLGA2, KCNC3, ZKSCAN1,
RASSF8, ATG12, EIF4G2, RRP7A, TSPYL2, THTPA, GCDH, CLNS1A, TTC33, MTHFD1, SF3B3, AP1B1, LIMA1, USP22, H3-4, LOC646934, LPO, AMPD3, LOC728855, TBR1, EIF3M, RNMT, EFCAB11, POLR2J, RAB8B,
SH2D1A, TRPV4, PILRB, FOLR3, IL15, C22orf31, TIPRL, GOLM1, ZNF324, TBC1D10B, PKIA, WASHC4, IDUA, CD44, PAK5, EPYC, FRS3, FBXL2, XIAP, MATK, UTF1, NCDN, B4GALT6, RESF1, CEND1,
SMAGP, ACSL4, BCAP29, LAIR2, SLC1A1, SOAT1, LMO7, ST8SIA4, DUSP14, TUSC2, OSBPL3, CT55, PPP2CB, MTREX, SOD2, HABP4, CRYGC, TRIM16, RUSF1, CRYBB2P1, AKR1A1, ZCWPW1, TSC22D4, PIGT, TEX13B,
NME5, PLLP, PPP3CB, TMEM50A, CBY1, NOL8, WIPF1, UQCRC2, SGK2, PRPF38B, TESK2, NAT9, AP1S2, LOC100507009, S100A13, VIL1, UBN1, ZNF124, LRRC8E, EFL1, CUL4B, HEATR6, PKD1P1, TUBA3C, CRYZ,
WFDC8, BTG3, SCRG1, HIVEP1, LARP4, PIK3CG, CRYGA, MID1IP1, HTR7, CCDC68, IBTK, IL11, NOL7, MYO10, SORBS2, ZNF460, TOP3A, ANXA2, RPS19, SH3BGRL3, AP4S1, AKAP4, UXT, METTL1, GART,
HOXC13, VPS53, RSU1, TASOR2, CASR, ATP8B2, PRRC2A, AGK, CDKAL1, SNX1, PNLIP, COA1, ALG6, LIME1, POT1, OR2H1, ENSA, CBLB, CAPN2, PRPF18, GABPB1, ALS2CL, ORC2, GABARAPL1, TRIM38,
SIPA1L1, HSPA1A, MAGEA8, THOC1, TMEFF1, IFT56, RPS13, TWF1, SKP1, SEC22A, RUBCN, PAGR1, SAP30, COPS2, NMNAT2, FBXO24, ZNF574, PSMD14, COL21A1, TUFT1, HCCS, SMG5, SLC25A16, GABRG3, DCTN6
